Autophagy Flux Variation Organoids GSE145766 1
Mus musculus, Enrichr library RNAseq Automatic GEO Signatures Mouse

Study: GSE145766
Set type: genes differentially expressed between conditions of a GEO RNA-seq study

Up-regulated or higher (250):
Abhd18, Ace, Acta1, Adamtsl4, Adgrg1, Agt, Ahnak2, Ak4, Akap13, Akap8l, Aldh1a1, Apob, Appl2, Arhgef10, Arhgef12, Arid5b, Arl4d, Asph, Atosa, Atp7a, Atp8a1, AU021092, Bcl2, Bcl2l11, Bcl6,
Bmf, Bnip3, Bsg, C3, Ca8, Camk2n1, Cbarp, Cbx4, Ccdc33, Ccnd2, Ccpg1, Cebpd, Cers6, Cfi, Cgnl1, Clec2d, Clstn1, Cnnm2, Col27a1, Coq8a, Cox7a2l, Cpq, Creb3l1, Crebl2, Crebrf,
Crim1, Cry2, Cryz, Ctsf, Cybrd1, Cyp3a13, Cyp4f13, Dennd4c, Deptor, Dipk2a, Dnah7b, Dnajb9, Dram1, Dstyk, Echdc2, Efna1, Egln1, Egr2, Ehf, Elmo1, Enc1, Enpp5, Ero1a, Ezh1, F5,
Fbxl20, Fbxo32, Fgfr3, Flrt3, Fndc3b, Fosl2, Foxo3, Galm, Gbe1, Gclc, Gdpd5, Ggnbp1, Glg1, Glul, Gm12254, Gm2830, Gm7694, Golim4, Gprc5b, Gramd1b, Grin1, Gys1, H1f2, H3c14, Hexb,
Hif3a, Hivep1, Hmgcs2, Ifi203, Igdcc4, Ihh, Il13ra1, Il17re, Il6st, Inpp5k, Insr, Irf2bpl, Itih4, Itm2c, Kat6b, Kdm4b, Kdm4c, Kdm5b, Kdsr, Kifc2, Klhdc7a, Klhdc8b, Klhl24, Lamb2, Laptm4b,
Lrrc61, Lzts3, Magi1, Man2b2, Map3k1, Map4k3, Mcpt4, Medag, Mmp11, Mr1, Muc4, Mxd4, Mxi1, Naga, Ncoa1, Ndrg1, Nepn, Nlgn2, Nmnat3, Arc, Nr3c1, Nr4a3, Nrbp2, Ormdl3, P4ha2,
Pbx1, Pbxip1, Pcx, Pdcd4, Pdgfd, Pdk1, Pdk2, Pdlim4, Pdzk1ip1, Pea15a, Pfkfb3, Pgc, Pgm2, Phc3, Phf21a, Phyhd1, Pik3ip1, Pink1, Pkhd1, Plekha6, Plekhb1, Plod2, Pmaip1, Pnrc1, Porcn,
Ppp1r3b, Prom1, Pyroxd2, Rasa4, Rcor2, Rdm1, Rorc, Rtn4rl1, Samd9l, Scara3, Scara5, Sdc4, Selenbp1, Serpinb6b, Sesn3, Shroom1, Sik1, Slc12a7, Slc17a4, Slc22a4, Slc25a42, Slc27a1, Slc40a1, Slc44a4, Smtnl2,
Smyd3, Xdh, Sort1, Sox17, Spns2, Ssbp3, St3gal4, St8sia3, Stat3, Sugct, Susd6, Syngr1, Synpo, Syt11, Tap2, Tcp11l2, Tenm1, Tent5b, Tfr2, Tlcd3a, Tle2, Tmem184a, Tmem38b, Tmem8b, Tmie,
Tmx4, Tnip2, Trf, Trp53inp2, Trpm2, Tut4, Txnip, Ugt1a6a, Ugt2b34, Ugt2b35, Vamp1, Vasn, Vldlr, Vtcn1, Vwa5a, Wipi1, Xpc, Ypel2, Ypel3, Zbtb4, Zfp36l1, Zfp395, Zfp516, Zfp608, Zmym6

Down-regulated or lower (250):
Aacs Acly Acsbg1 Adora2a Alg8 Ankle1 Anln Anxa10 Ap2m1-ps Arhgap11a Asf1b Asns Atp10a Rad54l Aurkb Banf1 Birc5 Bmp8b Bub1b Bysl Cad Ccna2 Ccnb2 Ccnf Cdc20
Cdc45 Cdc6 Cdca3 Cdca7 Cdca8 Cdk1 Cdk2ap1 Cdt1 Cenpa Cenpe Cfl1 Chaf1a Chaf1b Chek1 Chtf18 Cip2a Ckap2 Ckap2l Cks1b Cldn6 Cyp51 Dbf4 Dcbld2 Ddx21 Ddx39a
Dhcr24 Diaph3 Dkc1 Dlgap5 Dlst Dnmt1 Dnph1 Dtl Dtymk Dut E2f4 E2f8 Ect2 Eftud2 Eif5a Elovl6 Eme1 Enpp3 Esd Espl1 F2r Fam111a Fanci Fbln1 Fdps
Fen1 Foxm1 Gart Gfod1 Gldc Gm13237 Gm13461 Gm6054 Grk6 Gtse1 H2az1 Hells Hirip3 Hmga1 Hmgb2 Hmgb3 Hmgn2 Hmmr Hspa4l Htra2 Idi1 Il5ra Incenp Itga3 Kif11
Kif20a Kif20b Kif22 Kif2c Kifc1 Knstrn Kntc1 Kpna2 Lbr Lgals1 Lig1 Lmnb1 Loxl4 Lrp8 Lsm4 Mad2l1 Mak16 Mapk6 Mars1 Mcm10 Mcm2 Mcm3 Mcm4 Mcm5 Mcm7
Mcm8 Melk Mki67 Msmo1 Mvk Mybbp1a Mybl2 Ncapd2 Ncapg2 Ncaph Nde1 Nek2 Nid1 Nme1 Nme2 Nolc1 Nop2 Nop56 Nqo1 Nrm Nsdhl Nubp1 Nuf2 Nup85 Nup93
Nutf2-ps1 Parvb Pcna Pcsk9 Pfn1 Phgdh Pimreg Pkmyt1 Plk1 Plk4 Pmf1 Pola2 Pold2 Pop1 Ppa1 Ppia Ppil1 Ppm1g Ppp1ca Ppp1r14b Prc1 Prelid3b Prep Prl2c2 Prl2c3
Prmt1 Psat1 Psma1 Psmb3 Psmb7 Psmc4 Psmd1 Psmd11 Psmd2 Psmd7 Ptprn Racgap1 Rad54b Ran Ranbp1 Rangap1 Rbm14 Rcc1 Reep4 Rfc5 Rilpl2 Rpa1 Rrm1 Rrm2 Ruvbl1
S100a11 Sae1 Sgo1 Shmt2 Slc25a5 Slc29a1 Smc2 Smim3 Smtn Snrpd1 Acat2 Spag5 Srm Stac Stmn1 Suox Tacc3 Taf4b Taldo1 Tbl3 Tcf19 Tedc1 Tfdp1 Tff1 Tipin
Tk1 Tm4sf1 Tmem97 Tnfrsf12a Tns4 Tomm40 Top2a Topbp1 Tpx2 Ttf2 Tuba1a Tuba1b Tubb6 Tubg1 Txn1 Tyms Ube2c Ube2s Uhrf1 Umps Vsig1 Wdhd1 Wdr62 Rad51 Ybx3
